Organism: Homo sapiens
Source: Enrichr library Proteomics Drug Atlas 2023
Set type: proteins whose abundance changes after treatment with a compound
Resource: https://www.nature.com/articles/s41587-022-01539-0

Up-regulated or higher (144):
AAMDC AASDH ABCC5 AHR ALPK3 ANAPC16 ARFIP1 ARHGAP23 ARHGEF35 ATP8B3 AZGP1 B4GALNT1 BLOC1S4 CCDC112 CCDC32 CCDC82 CCNG1 CDC34 CHCHD4 CLASP2 CLIC6 CMC1 CNPY2 CPTP CSRNP1
DEPDC5 DMD DNAH14 DNAH2 DNAL4 DOCK11 DOLPP1 DROSHA DUSP7 ELOVL1 ENO1 EPB41L1 ESAM F13A1 FAAP24 FAM177A1 FBRSL1 FBXL20 FBXO46 FDFT1 FGA FGFR1 FN1 FUBP1 GALNT5
GATC GINS4 GPANK1 GREB1 HOXB9 IER5L IFFO2 IGFBP6 IRGQ ISCA2 JMJD8 JUN KIF27 KLHL21 KMT2B LENG9 LPIN1 LRRC58 LSM11 MED30 MRFAP1 MTUS2 MXRA7 MYH6 NF1
NIN NPHP3 NR1D2 OGG1 OTUD5 P3H2 PAQR7 PDGFC PIH1D1 PLAAT3 PPP1R26 PPP1R2B PRKRIP1 PTMS PTPN21 RBM20 RBPJL RCAN3 RELCH RPLP1 SAXO6 SCMH1 SGSH SGTA SH3RF2
SKP1 SLC25A26 SLC35A3 SLC38A12 SLC43A2 SLC6A8 SLC71A2 SLC7A1 SMAP1 SMARCC2 SOD1 SON SP140 SPEG SRXN1 STK17A SUPT7L SYDE2 SYN2 TACC3 TEX15 TICAM1 TNFAIP1 TPM1 TPM4
TRMT112 TSPAN3 TSPAN4 TTLL4 TXNL4B UBAP1 UBE2B UBE2G2 UBIAD1 ULBP1 USH2A WSB1 YAE1 ZNF124 ZNF250 ZNF362 ZNF594 ZNF776 ZSCAN32

Down-regulated or lower (141):
- ABHD3 (abhydrolase domain containing 3, phospholipase)
- ADCY9 (adenylate cyclase 9)
- ADGRF1 (adhesion G protein-coupled receptor F1)
- AKAP6 (A-kinase anchoring protein 6)
- ALDH1A3 (aldehyde dehydrogenase 1 family member A3)
- ALYREF (Aly/REF export factor)
- ARHGAP22 (Rho GTPase activating protein 22)
- ARHGAP28 (Rho GTPase activating protein 28)
- ATMIN (ATM interactor)
- ATP9A (ATPase phospholipid transporting 9A)
- B4GALT2 (beta-1,4-galactosyltransferase 2)
- BCORL1 (BCL6 corepressor like 1)
- CABLES1 (Cdk5 and Abl enzyme substrate 1)
- CBLC (Cbl proto-oncogene C)
- CCN3 (cellular communication network factor 3)
- CD58 (CD58 molecule)
- CERCAM (cerebral endothelial cell adhesion molecule)
- CMTM4 (CKLF like MARVEL transmembrane domain containing 4)
- COL14A1 (collagen type XIV alpha 1 chain)
- COX10 (cytochrome c oxidase assembly factor heme A:farnesyltransferase COX10)
- CR2 (complement C3d receptor 2)
- CREB3L2 (cAMP responsive element binding protein 3 like 2)
- CRIM1 (cysteine rich transmembrane BMP regulator 1)
- CYB5D2 (cytochrome b5 domain containing 2)
- CYP1A1 (cytochrome P450 family 1 subfamily A member 1)
- DBI (diazepam binding inhibitor, acyl-CoA binding protein)
- DUSP5 (dual specificity phosphatase 5)
- EHF (ETS homologous factor)
- EIF2B4 (eukaryotic translation initiation factor 2B subunit delta)
- ELL3 (elongation factor for RNA polymerase II 3)
- ERBB3 (erb-b2 receptor tyrosine kinase 3)
- ERG28 (ergosterol biosynthesis 28 homolog)
- ERO1B (endoplasmic reticulum oxidoreductase 1 beta)
- ETV6 (ETS variant transcription factor 6)
- FABP6 (fatty acid binding protein 6)
- FADS1 (fatty acid desaturase 1)
- FAM53B (family with sequence similarity 53 member B)
- FAR2 (fatty acyl-CoA reductase 2)
- FAS (Fas cell surface death receptor)
- FBXL8 (F-box and leucine rich repeat protein 8)
- FGFR2 (fibroblast growth factor receptor 2)
- GATA2 (GATA binding protein 2)
- GDA (guanine deaminase)
- GDE1 (glycerophosphodiester phosphodiesterase 1)
- GEMIN2 (gem nuclear organelle associated protein 2)
- GLI2 (GLI family zinc finger 2)
- GPR179 (G protein-coupled receptor 179)
- GRHL1 (grainyhead like transcription factor 1)
- GRID1 (glutamate ionotropic receptor delta type subunit 1)
- GSKIP (GSK3B interacting protein)
- GSTM4 (glutathione S-transferase mu 4)
- GSTT2 (glutathione S-transferase theta 2 (gene/pseudogene))
- GTF2IRD1 (GTF2I repeat domain containing 1)
- HAS3 (hyaluronan synthase 3)
- HIVEP1 (HIVEP zinc finger 1)
- HMGCR (3-hydroxy-3-methylglutaryl-CoA reductase)
- HS3ST1 (heparan sulfate-glucosamine 3-sulfotransferase 1)
- IGFBP3 (insulin like growth factor binding protein 3)
- INPP5E (inositol polyphosphate-5-phosphatase E)
- IRF3 (interferon regulatory factor 3)
- JPT1 (Jupiter microtubule associated homolog 1)
- LMF1 (lipase maturation factor 1)
- LRP11 (LDL receptor related protein 11)
- LTBP3 (latent transforming growth factor beta binding protein 3)
- MCFD2 (multiple coagulation factor deficiency 2, ER cargo receptor complex subunit)
- MED8 (mediator complex subunit 8)
- METAP2 (methionyl aminopeptidase 2)
- MKRN1 (makorin ring finger protein 1)
- MMP14 (matrix metallopeptidase 14)
- MPND (MPN domain containing)
- MROH6 (maestro heat like repeat family member 6)
- MSH5 (mutS homolog 5)
- MSRA (methionine sulfoxide reductase A)
- MYO3A (myosin IIIA)
- MYRF (myelin regulatory factor)
- NAP1L1 (nucleosome assembly protein 1 like 1)
- NDFIP2 (Nedd4 family interacting protein 2)
- NEIL1 (nei like DNA glycosylase 1)
- NEO1 (neogenin 1)
- NHSL1 (NHS like 1)
- OPHN1 (oligophrenin 1)
- PALB2 (partner and localizer of BRCA2)
- PDCD4 (programmed cell death 4)
- PEX12 (peroxisomal biogenesis factor 12)
- PHYH (phytanoyl-CoA 2-hydroxylase)
- PIGL (phosphatidylinositol glycan anchor biosynthesis class L)
- PIGW (phosphatidylinositol glycan anchor biosynthesis class W)
- PIP5K1C (phosphatidylinositol-4-phosphate 5-kinase type 1 gamma)
- PKHD1L1 (PKHD1 like 1)
- PLXNB1 (plexin B1)
- PPP1R15B (protein phosphatase 1 regulatory subunit 15B)
- PRAG1 (PEAK1 related, kinase-activating pseudokinase 1)
- PSMB10 (proteasome 20S subunit beta 10)
- RMI2 (RecQ mediated genome instability 2)
- RNF13 (ring finger protein 13)
- ROBO3 (roundabout guidance receptor 3)
- SCNN1A (sodium channel epithelial 1 subunit alpha)
- SERINC5 (serine incorporator 5)
- SETD5 (SET domain containing 5)
- SF1 (splicing factor 1)
- SHC4 (SHC adaptor protein 4)
- SHFL (shiftless antiviral inhibitor of ribosomal frameshifting)
- SIGIRR (single Ig and TIR domain containing)
- SLC37A1 (solute carrier family 37 member 1)
- SLC39A8 (solute carrier family 39 member 8)
- SLC9B2 (solute carrier family 9 member B2)
- SMAD1 (SMAD family member 1)
- SNCG (synuclein gamma)
- SNX25 (sorting nexin 25)
- SVIP (small VCP interacting protein)
- SYTL3 (synaptotagmin like 3)
- TADA2A (transcriptional adaptor 2A)
- TBC1D32 (TBC1 domain family member 32)
- TIMM17B (translocase of inner mitochondrial membrane 17B)
- TIMM8A (translocase of inner mitochondrial membrane 8A)
- TM2D3 (TM2 domain containing 3)
- TMEM134 (transmembrane protein 134)
- TMEM135 (transmembrane protein 135)
- TNFRSF12A (TNF receptor superfamily member 12A)
- TNFRSF6B (TNF receptor superfamily member 6b)
- TOX2 (TOX high mobility group box family member 2)
- TRAPPC2 (trafficking protein particle complex subunit 2)
- TRIM2 (tripartite motif containing 2)
- TTC33 (tetratricopeptide repeat domain 33)
- UBE2E2 (ubiquitin conjugating enzyme E2 E2)
- UBE2W (ubiquitin conjugating enzyme E2 W)
- UGCG (UDP-glucose ceramide glucosyltransferase)
- ULK1 (unc-51 like autophagy activating kinase 1)
- UNC13D (unc-13 homolog D)
- USP46 (ubiquitin specific peptidase 46)
- VMA21 (vacuolar ATPase assembly factor VMA21)
- YAF2 (YY1 associated factor 2)
- ZBTB5 (zinc finger and BTB domain containing 5)
- ZBTB8A (zinc finger and BTB domain containing 8A)
- ZFHX4 (zinc finger homeobox 4)
- ZFP64 (ZFP64 zinc finger protein)
- ZNF227 (zinc finger protein 227)
- ZNF410 (zinc finger protein 410)
- ZNF526 (zinc finger protein 526)
- ZSCAN25 (zinc finger and SCAN domain containing 25)
- ZXDB (zinc finger X-linked duplicated B)

Gene set: SCH 58261
